Gene list: MRM2
Species: Homo sapiens
Database: Harmonizome dataset CM4AI KOLF21J CRISPRi Gene Perturbation Atlas
Set type: gene perturbation
Association: gene-gene perturbation associations by differential expression of gene A following perturbation of gene B
Measurement: gene expression by RNA-seq

Increased expression (219):
MAGEB3 SCN2B PCDHB1 HES3 SOX18 PNMA5 OR10A2 GJB3 FFAR4 OR2J3 ARHGAP30 IZUMO3 CHRNG CAPN14 IZUMO4 HHEX SHC1 RAET1E GPR4 HLF LURAP1L ALB PKDCC CEP295NL NFAM1
RSPO3 TTLL2 ACVRL1 C16orf86 PCGF6 CCDC38 YY2 OR5V1 HYDIN MISP TRPC5OS TTLL8 CD69 SLC30A2 SNX3 RPE65 SSTR3 TAS2R1 PLXNB1 TRPV5 PTGER1 MS4A15 OR2AJ1 RSPH1 SPMIP9
ST6GALNAC2 TYROBP UBE4B DUSP9 DNAAF1 STX18 SLC2A7 MUSTN1 APOBEC3H ANO3 YIPF7 NECTIN1 INSYN1 H3C13 SERTM2 SEPTIN12 GARIN1A DUSP29 CFAP157 G6PC1 LORICRIN SMIM36 PROX2 WDR64 ASB5
MYOG MYH15 IL6 ZIC1 NPIPB9 LIX1 SPMAP1 OR8D4 NXPE2 CRLF2 GJD2 CDKN2A GCSAM MAGIX MROH5 DLK1 OR2D3 OR2D2 OOSP1 C7orf57 SASH3 SBSN TRIT1 SHOX MRPL42
APOH FOXP2 AMN FNDC8 ITGB2 OR56A3 FGR NGB BMX KMO DAW1 ADGRD1 BOLL ZMYND10 VAV1 ZNF514 HTR1B VSTM1 EDN1 CSTA IL1A GOLGA6B CCL19 DRD5 PSKH2
TDRD15 CD52 TMED6 WFDC6 SLC22A24 CHRNA6 EFCAB9 ZNF596 GRK7 SCFD2 P2RX6 TAS2R50 C2orf66 OSM REM1 GPD1 DMRTB1 ZNF396 GOLGA8K OR14A2 TRMT10A MMP13 VMO1 NPC1L1 AMPD1
PHOX2A NDUFB9 FGF4 FGF5 CFP FAM161B MEIG1 AMIGO3 BTG1 ADAM20 C10orf105 CD27 BIN2 LAMP5 FGF16 RNF222 PXT1 CARNS1 SLC7A4 TMPRSS12 TMPRSS15 MGP FTL PHYH FLRT3
TGM4 FRMPD1 ST18 LYZL4 NOBOX IFRD2 ZSCAN2 GRIK2 RALGAPA2 DOC2B C4orf51 DSCAML1 MBD5 FIGNL1 KLHL8 TAFA5 ZNF185 RPS6KA5 BCKDK LPP PRR7 DSP RPL5 NDUFS3 ADAMTS6
SENP3 CTSB NCR1 NAGS CA3 STX3 RERE SEMA5A PABIR2 PRDM2 RORA IGDCC4 INKA2 SH3PXD2B TMEM91 BPNT2 CENPA ENO4 DHDDS

Decreased expression (124):
- NUP93 (nucleoporin 93)
- ZBTB44 (zinc finger and BTB domain containing 44)
- TCF24 (transcription factor 24)
- ULK4 (unc-51 like kinase 4)
- ZHX1 (zinc fingers and homeoboxes 1)
- TIMM21 (translocase of inner mitochondrial membrane 21)
- NRG2 (neuregulin 2)
- SPINT4 (serine peptidase inhibitor, Kunitz type 4)
- TRIOBP (TRIO and F-actin binding protein)
- BMI1 (BMI1 proto-oncogene, polycomb ring finger)
- POM121C (POM121 transmembrane nucleoporin C)
- SYNJ1 (synaptojanin 1)
- MSH2 (mutS homolog 2)
- AKAP5 (A-kinase anchoring protein 5)
- PRNP (prion protein (Kanno blood group))
- LAD1 (ladinin 1)
- WIPI2 (WD repeat domain, phosphoinositide interacting 2)
- PTPRN (protein tyrosine phosphatase receptor type N)
- TXNIP (thioredoxin interacting protein)
- DNAJB11 (DnaJ heat shock protein family (Hsp40) member B11)
- SLU7 (spliceosome associated SLU7)
- GLIS1 (GLIS family zinc finger 1)
- MAP1S (microtubule associated protein 1S)
- TRNP1 (TMF1 regulated nuclear protein 1)
- SYCE3 (synaptonemal complex central element protein 3)
- TGFB3 (transforming growth factor beta 3)
- HMBS (hydroxymethylbilane synthase)
- CASTOR1 (cytosolic arginine sensor for mTORC1 subunit 1)
- AGAP3 (ArfGAP with GTPase domain, ankyrin repeat and PH domain 3)
- TEDC1 (tubulin epsilon and delta complex 1)
- GABRA2 (gamma-aminobutyric acid type A receptor subunit alpha2)
- NUP210L (nucleoporin 210 like)
- MIF4GD (MIF4G domain containing)
- NUDT1 (nudix hydrolase 1)
- FKBPL (FKBP prolyl isomerase like)
- ARVCF (ARVCF delta catenin family member)
- IL3RA (interleukin 3 receptor subunit alpha)
- TRAK1 (trafficking kinesin protein 1)
- SULT1C4 (sulfotransferase family 1C member 4)
- ZNF875 (zinc finger protein 875)
- EYS (EGF-like photoreceptor maintenance factor)
- IRGQ (immunity related GTPase Q)
- KLHL2 (kelch like family member 2)
- PCSK9 (proprotein convertase subtilisin/kexin type 9)
- RAB37 (RAB37, member RAS oncogene family)
- IPO5 (importin 5)
- CIART (circadian associated repressor of transcription)
- RNF138 (ring finger protein 138)
- TMEM63C (transmembrane protein 63C)
- DDC (dopa decarboxylase)
- HAS1 (hyaluronan synthase 1)
- DUSP13B (dual specificity phosphatase 13B)
- BNC1 (basonuclin zinc finger protein 1)
- C9orf43 (chromosome 9 open reading frame 43)
- PNMA8C (PNMA family member 8C)
- REPS2 (RALBP1 associated Eps domain containing 2)
- SPESP1 (sperm equatorial segment protein 1)
- ACTL8 (actin like 8)
- PTPRQ (protein tyrosine phosphatase receptor type Q)
- CCDC13 (coiled-coil domain containing 13)
- CD19 (CD19 molecule)
- C1QL3 (complement C1q like 3)
- GLIPR1L1 (GLIPR1 like 1)
- PCDHA1 (protocadherin alpha 1)
- ZNF267 (zinc finger protein 267)
- DPEP1 (dipeptidase 1)
- FOXD1 (forkhead box D1)
- MRAP (melanocortin 2 receptor accessory protein)
- CFAP47 (cilia and flagella associated protein 47)
- AGBL4 (AGBL carboxypeptidase 4)
- TTBK1 (tau tubulin kinase 1)
- TMEM86B (transmembrane protein 86B)
- FUT3 (fucosyltransferase 3 (Lewis blood group))
- CARD9 (caspase recruitment domain family member 9)
- TULP2 (TUB like protein 2)
- CANX (calnexin)
- CRHR1 (corticotropin releasing hormone receptor 1)
- GCNT3 (glucosaminyl (N-acetyl) transferase 3, mucin type)
- NLRC3 (NLR family CARD domain containing 3)
- APBB1IP (amyloid beta precursor protein binding family B member 1 interacting protein)
- SUPT16H (SPT16 homolog, facilitates chromatin remodeling subunit)
- TBXA2R (thromboxane A2 receptor)
- BCL2L1 (BCL2 like 1)
- TRIM54 (tripartite motif containing 54)
- A1CF (APOBEC1 complementation factor)
- CISH (cytokine inducible SH2 containing protein)
- LGALS9 (galectin 9)
- CPLX1 (complexin 1)
- IL17D (interleukin 17D)
- LY6G6D (lymphocyte antigen 6 family member G6D)
- PCDHGA12 (protocadherin gamma subfamily A, 12)
- ERVV-2 (endogenous retrovirus group V member 2, envelope)
- CYSRT1 (cysteine rich tail 1)
- DLX4 (distal-less homeobox 4)
- DCTN2 (dynactin subunit 2)
- MEIOB (meiosis specific with OB-fold)
- IRX1 (iroquois homeobox 1)
- PLCB2 (phospholipase C beta 2)
- GABRA5 (gamma-aminobutyric acid type A receptor subunit alpha5)
- PPP1R35 (protein phosphatase 1 regulatory subunit 35)
- CDK18 (cyclin dependent kinase 18)
- PHKA2 (phosphorylase kinase regulatory subunit alpha 2)
- LTBP1 (latent transforming growth factor beta binding protein 1)
- XPC (XPC complex subunit, DNA damage recognition and repair factor)
- CENPV (centromere protein V)
- RHEB (Ras homolog, mTORC1 binding)
- ROCK1 (Rho associated coiled-coil containing protein kinase 1)
- ZNF146 (zinc finger protein 146)
- NCLN (nicalin)
- DCDC2C (doublecortin domain containing 2C)
- DNAJC8 (DnaJ heat shock protein family (Hsp40) member C8)
- GK (glycerol kinase)
- SAC3D1 (SAC3 domain containing 1)
- GTSF1 (gametocyte specific factor 1)
- SLCO1B1 (solute carrier organic anion transporter family member 1B1)
- ECEL1 (endothelin converting enzyme like 1)
- LIF (LIF interleukin 6 family cytokine)
- BEST1 (bestrophin 1)
- CADM3 (cell adhesion molecule 3)
- NUDT17 (nudix hydrolase 17)
- OVOL1 (ovo like transcriptional repressor 1)
- MMP28 (matrix metallopeptidase 28)
- GPR18 (G protein-coupled receptor 18)
- PCOLCE2 (procollagen C-endopeptidase enhancer 2)
